Set: endometrial cancer DOID-1380 human GSE17025 sample 846
Species: Homo sapiens
Database: Enrichr library Disease Perturbations from GEO
Study: GSE17025
Set type: genes differentially expressed in disease samples or models against controls
Resource: http://www.ncbi.nlm.nih.gov/geo/

Up-regulated or higher (302):
ABLIM1, ABRACL, ACTB, ACTR3, ADM, AGL, AHSA1, AKR1C2, AKR1C3, ALDH2, ALDOA, AMIGO2, AMY1A, AMZ2, ANXA1, ANXA2, ANXA2P2, AP1S2, ARL6IP1, ARL6IP5, ARPC2, ARPC3, ASS1, ATP1B1, ATP5F1A,
ATP5F1B, ATP5F1C, ATP5IF1, ATP5MJ, ATP5MK, BCAP31, BLCAP, BNIP3, BOLA3, BUB1B, C12orf75, CALM1, CAPS, CBX1, CCDC6, CCNB1, CCT2, CCT3, CCT6A, CCT7, CCT8, CD24, CD63, CDC123, CDH1,
CDK2AP1, CFL1, CKS2, COL21A1, COMMD8, COX6B1, COX6C, COX8A, COXFA4, CRELD2, CTHRC1, CTSV, CXADR, CXCL10, CXCL9, CYAT1, CYCS, CYFIP1, DAD1, DANCR, DBI, DCAF6, DDAH1, DDIT4, DDX21,
DDX5, DSP, DYNLL1, ECHS1, ECI2, EFNB2, EIF4A1, EIF4A3, EIF4H, ELOF1, ENC1, ENO1, ENOPH1, EPCAM, ERO1A, FABP5, FAM110C, FAM174A, FOXC1, FTH1, FTL, GABARAP, GALNT1, GAPDH, GARS1,
GCH1, GGCT, GGH, GINS1, GOT2, GPI, GPX1, GRB14, GSKIP, GTF3C6, H1-0, H2AZ1, H2BC12, H4C11, H4C3, HERC2P9, HEXB, HEY1, HLA-A, HLA-DRB1, HMGCR, HNRNPA3, HNRNPAB, HNRNPC, HOXC6,
HSD17B10, HSP90AA1, HSP90AB1, HSP90B1, HSPA5, HSPA8, HSPB1, HSPD1, HSPE1, HSPH1, IARS1, IARS2, IFI30, IGHG2, ITIH2, KANK4, KPNA2, KPNB1, KRT18, LBR, LCN2, LDHA, LDHB, LOC100507625, LRP11,
LTBP1, LTF, MELK, MIF, MIR1244-3, MLPH, MRPL3, MRPS24, MT-ATP6, MT-CO1, MT-CO2, MT-CO3, MT-ND2, MT-ND3, MT-ND4, MTHFD2, MTIF2, MYO5C, NAA50, NAE1, NAPSB, NARF, NARS1, NAT1, NCOA4,
NDRG1, NDUFA1, NDUFA12, NDUFA6, NDUFA8, NDUFB9, NDUFS5, NDUFS6, NEAT1, NME1, NME1-NME2, NUCLEOLIN, NUDCD1, NUSAP1, ODC1, OLA1, PARK7, PCLAF, PCNA, PDIA3, PDIA6, PERP, PGAM1, PGK1, PIGR,
PLS1, PMS2P9, POLR2B, PPIA, PPIB, PPM1B, PPP1CC, PRAME, PRC1, PRDX1, PRDX5, PSAT1, PSMA1, PSMA4, PSMA6, PSMB5, PSMC1, PSMC2, PSMC5, PSMD14, PTPRO, PTTG1, RAB5IF, RABGGTB, RAD51AP1,
RAN, RBBP7, RBM4, RCC2, RGPD4, RNASEK, RNF183, RPL22L1, RPL8, RPS26, RRM2, RTRAF, SACK1D, SCP2, SDCBP, SEC31B, SEPHS2, SFN, SLC12A2, SLC25A3, SLC25A33, SLC25A5, SLC25A6, SLC26A2, SLC35E3,
SLC38A1, SLPI, SMIM15, SMS, SNRPB, SNRPD3, SNRPG, SOD1, SOX4, SPATA24, SPCS1, SPINK1, SPP1, SPPL2A, SRP9, ST6GALNAC1, TALDO1, TBK1, TDG, TFF3, TFRC, TMEM14A, TMSB10, TOP1, TOP2A,
TPI1, TRIAP1, TRMT112, TTC19, TUBA1B, TUBA1C, TUBB, TUBB4B, UBB, UBE2D2, UFC1, UPK1B, UQCRC1, UQCRH, VAV3, VDAC2, VDAC3, XPOT, YBX1, YTHDF1, YTHDF2, YWHAG, YWHAZ, ZIC2, ZNG1A,
ZWILCH, ZWINT

Down-regulated or lower (298):
ACSL5, ACTG1, ADA2, ADAMTS8, ALDH1A2, AMOTL2, AMT, ANAPC4, ANXA3, APCDD1, ARFGAP3, ARGLU1, ARMCX1, ARMCX6, ATF3, ATRAID, BASP1, BCAT1, BEX1, BEX2, BEX3, BMI1, C12orf57, CAMLG, CAV1,
CCN1, CCNL2, CD81, CDIPT, CFI, CHSY1, CIRBP, CKAP4, CLU, CMTM6, COL1A2, COL27A1, COL3A1, COL6A3, CPED1, CRISPLD1, CSRP1, CTSH, CXCL12, D2HGDH, DCN, DDX17, DLG5, DLX5, DROSHA,
DUSP1, DUSP2, DUT, DYNC1I1, EEF1A1, EEF1B2, EEF1G, EGR1, EIF3E, EIF3L, EMX2, ENPP2, ENPP3, ENTREP1, ERRFI1, ESR1, F3, FAM156B, FAM169A, FAM177A1, FAM8A1, FAU, FGF9, FMOD, FOS,
FOSB, FYB2, GABRP, GALNT4, GAS6, GASK1B, GBE1, GGA1, GJA1, GLTP, GOLGA8A, GOLGA8H, GPRASP2, GTF2IP1, H19, H3-3B, H3P6, HERPUD1, HMGB1, HMGN3, HNRNPA1, HNRNPA1P10, HNRNPH1, HSPA1A, HUWE1,
ID2, ID2B, ID3, ID4, IER2, IER3, IGFBP7, IL1R1, IRS1, ITM2B, JTB, JUN, JUND, KCTD12, KIZ, KLF6, KLHDC2, LAPTM4A, LBH, LEPROT, LIMS3, LIMS3-LOC440895, LOC100131564, LOC100505650, LOC100505776,
LUC7L3, LUM, MAFF, MALAT1, MAP3K1, MATN2, METTL3, MICU3, MIR23AHG, MMP26, MMP7, MORF4L1, MORF4L2, MSX1, MTCH1, MXRA7, MYADM, NACA4P, NBL1, NBPF14, NBPF15, NDN, NDNF, NOP53, NORAD,
NOTCH2NLA, NR4A2, NSA2, NSUN5P2, NTN4, NXN, OLFML3, OSR2, P2RY14, PABPC4L, PAM, PAMR1, PAN3, PAPSS1, PCDH18, PDGFRA, PEG3, PGGHG, PGR, PGRMC1, PKD1P1, PKDCC, PLPP1, PNISR, PRNP,
PTTG1IP, RASD1, RBM24, RCN1, RESF1, RGL1, RHEX, RND3, RPL10A, RPL11, RPL12, RPL13, RPL13A, RPL15, RPL17, RPL19, RPL21, RPL22, RPL23A, RPL24, RPL27, RPL27A, RPL3, RPL30, RPL31,
RPL32, RPL34, RPL35, RPL35A, RPL37A, RPL38, RPL39, RPL41, RPL5, RPL6, RPL7, RPL9, RPLP0, RPLP1, RPS11, RPS13, RPS14, RPS14P3, RPS15A, RPS16, RPS17, RPS18, RPS19, RPS20, RPS21,
RPS23, RPS25, RPS27, RPS27A, RPS28, RPS29, RPS3A, RPS4X, RPS6, RPS7, RPS8, RPS9, RPSA, RSRP1, RXFP1, SAT1, SCGB1D2, SCGB2A1, SCML1, SDHAP2, SDR39U1, SEC31A, SEC62, SELENOP, SF3B1,
SFRP4, SGK1, SIDT2, SKP1, SLC25A36, SLC47A1, SMAD9, SNHG6, SOX17, SPARCL1, SPATA20, SPSB3, SRSF11, SRSF2, SRSF5, SRSF6, ST13, ST3GAL5, STX18, TCEAL4, TCF4, TCIRG1, TFPI2, THUMPD1, TMA7,
TMEM200A, TMEM230, TMSB4X, TNFSF10, TOB1, TOMM7, TPT1, TSC22D1, TUBA1A, TWSG1, TXNIP, UBC, UCA1, VIM, VPS51, WDR82, WIF1, WNT5A, XIST, ZBTB4, ZFP36, ZFP36L2, ZNF266
